Gene set: Cyclosporin A-8.5 uM in DMSO-Rat-Primary rat hepatocytes-0.67d
Species: Rattus norvegicus
Database: Enrichr library DrugMatrix
Set type: genes differentially expressed in rat or human cells and tissues after a compound
Resource: https://ntp.niehs.nih.gov/drugmatrix/

Up-regulated or higher (343):
Gspt1 Mst1 LOC103690178 Stk10 Cxcl1 Arf4 Abcc2 Oser1 Chmp5 Dnajc3 Cyp3a23-3a1 Anxa5 Wdr83os Tmed2 Ccdc43 Banf1 Pttg1ip Slc40a1 Tfg Nme1 Ube2j2 Naxd Hspe1 Tardbp Cyp51
Dclre1a Mgat3 Spp2 Mapk6 Kmt5c Cdk11bl1 Clu Prdx1 Jpt2 Rfwd3 Pdia3 Apoc1 Pdrg1 Fam98a Timm8a1 U2surp-ps1 Azgp1 Fabp1 Nqo1 Fbxw11 Fat1 Inhbe Chac1 Ubqln1 Npm1
Ttn Pqbp1 Ang Gclm Nupr1 Pole4 Dusp22 Pdcd6 C9 Ppp1r15a Wars1 Mtor Ctsl Rbm10 Ppp1cb Cyp26b1 Ccng1 Apoe P4ha2 Trpm7 Map2k1 Hspb8 Erlin1 Manf Cyp2e1
Pnp Tmem222 Rps6 Txnl4b Ak3 P4hb Pgap6 Rps19 Rps8 Bms1 Lrrc42 Tfam Bzw1 Grpel1 Pelo C13h1orf115 Prph Rab5if Shmt2 Gstp1 Rpl23 Psma1 Hbs1l Fth1 Cp
Plpp5 RGD1561181 Maml3 Cyp2c11 Gpbp1 Cdh1 Gsta2 Acads Tacr1 Serpina10 Osgin1 Selenof Mrpl9 Mrpl41 Nploc4 Zfp36l1 Atp6v0b Glmp Pecr Ssr1 Glod5 Eif4ebp1 Pon1 Cr1l Pfdn2
Tuba1b Msmo1 Esd Zfp688 Gar1 Slc3a2 Iars1 Eif5 Echs1 Slc39a10 Ypel3 Pdia4 Gdi2 Vmp1 C1s Stap2 Mtus1 Fahd2a Smim14 C1h11orf98 Prps1 Nr0b2 Nubp1 Stk38 Ppm1a
Ifrd1 Mgat4b Nptn Cog3 Akt2 Gstm1 Asns Cops4 Pkp2 Myh9 Apoa2 Fam216a Psmd2 Gtpbp2 Dnaja2 Cycs Creg1 Yars1 Ahcy Sod2 Ubl3 Canx Zfp598 Dgat2 Hmga2
Itih4 Itgb1 Rab6a Atp5mc1 Lars1 Stip1 Spcs3 Rps7-ps20 Mfn2 Psmc1 Tpp1 Gripap1 Atp5mc3 Pccb Tubb5 Polr3a Popdc2 Armcx3 Tmed10 Fetub Myadm Eef2 Cdkn1a Ddx50 Fez2
Gc Rsad2 S100a10 Akr1a1 Cnppd1 Glrx3 Lrrfip1 Rabl6 Ssr3 Psmb7 Rpl10 Rbis Creld2 Eif3a Gnai3 Adora3 Abhd17c Sult1e1 Sars1 Isyna1 Xpo1 Grk2 Mthfd2 Serpina3n Rrp7a
Dnajb9 Pmvk Dot1l Yipf5 Stmn1 Arl8b Plbd2 Ssx2ip Med1 Herc4 RGD1563521 Vdac2 Psme4 Cyp3a18 Slc2a1 Mmp2 Dync1i2 Stbd1 Ethe1 Tpt1 Lmbrd1 Usp5 Gars1 Sft2d1 Slc48a1
Nlgn2 Copa Reep6 Adprs Rpl12 Camk2g Esam Kcna2 Snx3 Bri3 Serp1 Tcp1 Casp4 Dennd5a Sf3b2 Eef1b2 Bag3 Vegfa Plk2 Trappc10 Ccdc47 Herpud1 Serpina3c Sypl1 Pacc1
Hspa5 Srxn1 Rpl39 Ube2z Bin1 Fam120a Rps11 Orm1 Ddx39a Rpl10a Hmgn1 Tm9sf2 Lypla2 Gfer Tbce Rufy1 Sertad1 Psmc4 Itprid2 Klf6 Akr1b15 Sec22b Ran Scp2 Prkci
Ccl2 Psmd5 Hmox1 Nek9 Sdf2l1 Apoa1 Fkbp11 Gbe1 Cog2 Fads3 Tmed9 Pcbp1 Gadd45a Etf1 Eif4a1 Clta Tbca Uso1 Slc35f5 Comt Rars2 Afg3l2 Tubb4b Gpat4 HIAT1
Baz1b RGD1565157 Acsl4 Sec23b Skic8 Vps11 Hspa8 Eif4e2 A2m Ugdh Acta2 Nsun2 Cdh17 Acy1 Psme3 Pdia5 Psmb4 Actl6a

Down-regulated or lower (257):
Abcb11, Acaa2, Acadl, Acadvl, Acp5, Acta1, Adam15, Adh1c, Adss2, Agrn, Akr7a3, Alad, Alb, Aldh3a2, Anapc5, Apcs, Aplf, Apoo, Arhgap8, Arhgef18, Arhgef7, Arl6ip5, Armc10, Atp5f1a, Atp5f1c,
Atp5mc2, Atp5pb, Atp5po, Atp6ap2, Atp6v1f, Avpr1a, Babam1, Bsg, Btf3, C2, C5h1orf174, Calm2, Cd2ap, Cd63, Cdc42, Cdc50a, Cfl1, Churc1, Cideb, Clcc1, Cmc1, Cnp, Col18a1, Cops6, Cops9,
Copz1, Cox5a, Cpb2, Crb3, Crym, Cstb, Cxcl9, Cyp2c22, Dalrd3, Ddi2, Ddx6, Dhrs1, Dnajc15, Dstn, Dus1l, Dync1li2, Ebpl, Echdc1, Eci3, Lbp, Ephx1, Ergic1, Erp29, Fam111a, Fcgrt,
Flna, Fnbp4, Gadd45gip1, Gldc, Gnb1, Gpnmb, Grhpr, Guk1, Gusb, Hacd2, Hadh, Havcr1, Hnrnpa1, Hnrnpk, Hp, Hprt1, Hrg, Hsbp1, Il15, Immt, Ip6k1, Irf7, Isy1, Itih3, Itpa,
Jtb, Kcnj8, Kdelr2, Khk, Kmt5a, Lage3, Lamp1, Larp7, Lcn2, Ldha, Ldhal1, Lgals3, Lgals3bp, LOC120101643, LOC684894, Lrpap1, Lurap1l, Macroh2a1, Mat2b, Mdh2, Mgmt, Mgst1, Mpc1, Mrfap1, Mrpl15,
Mrpl17, Mrpl27, Mrpl42, Mrpl43, Mrps12, Mrps16, Mrps5, Msrb1, Mtarc2, Mterf4, Ndufa5, Ndufaf8, Ndufb11, Ndufb5, Ndufb7, Ndufb8, Ndufs7, Nedd8, Nfe2l2, Ninj1, Nit1, Nme2, Nme3, Nsdhl, Nup37,
Oas1k, Ostf1, Pah, Parp2, Pawr, Pdcd6ip, Pdlim1, Perp, Pfdn5, Pgam1, Pgk1, Pgm2l1, Pigr, Polr1h, Polr2f, Polr2g, Prdx2, Prelid1, Proc, Psma5, Psmb9, Psmd6, Psme1, Ptgr1, Pts,
Puf60, Rack1, Rarres2, Rer1, Retsat, Rexo2, RGD1564906, Rhoc, Rnase4, Rnf19a, Rnls, Rpl21, Rpl6, Rps10, Rps17, Rps3a, S100a16, Selenbp1, Selenow, Serpinb9, Sft2d2, Sh3bgr, Slc22a1, Slc22a18, Slc25a3,
Slc2a9, Slc31a2, Slc39a4, Smpd1, Snrpd1, Snrpel1, Snw1, Snx5, Sptbn1, Srd5a1, Srsf11, Stmp1, Stx4, Sub1, Dst, Swi5, Tagln, Tagln2, Tars1, Tceal8, Tgm2, Thoc5, Tm4sf4, Tmem128, Tmem176a,
Tmem43, Tmem50a, Tmod3, Tnfrsf12a, Tnip1, Tpd52l2, Tprg1l, Trak2, Trap1, Tsku, Ttc19, Tulp3, Txn1, Txndc12, Ube2g2, UGT1A6, Ugt2b15, Uqcc2, Uqcrh, Urah, Urod, Usp18, Vdac3, Vps25, Vps29,
Vtn, Wdr1, Wdr13, Wsb2, Yrdc, Zfx, Zwint
